Gene set: ADIPOR1
Organism: Homo sapiens
Source: Harmonizome dataset CM4AI KOLF21J CRISPRi Gene Perturbation Atlas
Set type: gene perturbation
Association: gene-gene perturbation associations by differential expression of gene A following perturbation of gene B
Measurement: gene expression by RNA-seq
adiponectin receptor 1. This gene encodes a protein which acts as a receptor for adiponectin, a hormone secreted by adipocytes which regulates fatty acid catabolism and glucose levels. Binding of adiponectin to the encoded protein results in activation of an AMP-activated kinase signaling pathway which affects levels of fatty acid oxidation and insulin sensitivity. A pseudogene of this gene is located on chromosome 14. Multiple alternatively spliced transcript variants have been found for this gene. [provided by RefSeq, Mar 2014] (NCBI Entrez Gene Database, 51094)

Increased expression (205):
CELF6, NRROS, RIPPLY2, PKD2L1, DPPA3, BDKRB2, FAM228A, TMIGD2, FPR3, SLFN12L, CDH19, SPDYC, SLC22A14, MPZL2, ATP6AP2, HGFAC, PDE6A, ERVW-1, SLC39A12, C10orf105, AMPD1, APP-DT, GOLGA8N, CIMAP1B, LHX2,
SLC9C2, SP7, RBP4, CD34, FNDC7, ARHGAP30, GLYAT, UNC13C, GJB3, PDZD9, MYOM3, PRDM16, TRPC4, SOST, SPDYE8, TRPC5OS, PTGS1, UTRN, AAMP, LBX2, HMX3, SPINK13, S100A5, MYL4, LVRN,
RGPD3, SLC10A5, NLRP10, NCKAP1L, ATOH8, RNASE7, FGL2, SPINK4, SPMAP1, CCER1, CD300LF, GBP6, ALDOB, HAO2, EIF2S3B, H1-6, GASK1B, CLXN, CCDC187, ITPRID1, SEPTIN12, MYMK, C20orf204, CIMAP1D, PRRT1B,
ADRB3, ZSCAN30, LRRN4CL, ENTHD1, VTN, GJA9, PDILT, PRR4, ATP13A5, FOXD1, TNFRSF17, CXCL16, TACSTD2, ERRFI1, SPDYE17, ARMS2, ATP2B3, ID1, SASH3, SAMD15, WASL-DT, KISS1, GLOD5, FGB, CSTA,
SLC17A8, PIP, EXTL1, LRTM2, ATF6B, CRHBP, PRSS37, NT5C1A, SHOX2, ARHGAP20, IL17REL, IDI2, RPA4, CYP2A6, BPI, KLF1, HRCT1, HELT, GRIN3A, OR5B2, ISLR, VWA3B, C2CD4A, ODF4, TCP11X2,
TRADD, GOLGA6A, ZNF629, ERICH6B, BPIFB1, P2RX1, SST, ZNF366, NUP85, USO1, SERPINB9, KCNA1, IL25, WNT4, HSPA1B, TGM1, PADI4, SLC17A3, ANGPTL6, IL37, MB, CRTAM, GLB1L, NEFH, IRX5,
IRX4, GALNT15, RNF222, RIPK3, ESAM, HS3ST6, PAG1, KCNC2, WFIKKN2, CIDEA, AGR2, SERPINB3, TMIGD3, TECRL, NUTM2A, FUT5, NPAS4, ARHGAP33, UQCRC1, SLC47A2, TSKS, RAVER1, GRID2, ABCC9, GABRG1,
HEATR9, ZNF319, TMTC1, SOX18, ZMYM5, KDM4C, PDGFA, ADRA1A, CSAG2, CHRNA6, SYT17, RASSF3, GBA3, BHLHA15, SUCLA2, SEMA6B, CCDC102A, NAXD, BMF, ENTREP2, GIGYF2, ANXA6, MROH9, GTF2A1, XPOT,
KLF6, CHST12, TLN2, TTLL11, POLN

Decreased expression (102):
TIAL1, FRMPD2, SUFU, NPIPA5, MYRF, TMCO6, UQCC5, ITIH6, TNFSF4, GGACT, RAMP1, RPL31, KCNT1, EXOC3L1, HIGD1C, PLB1, FAM181B, UTP6, CSNK2A3, PTX3, PAX7, ZNF502, ANGPT1, ISCA1, REN,
KAT7, PARP14, DLX4, SYCE3, IRF5, MRPL28, SPHK1, VPS72, VPREB3, KCTD5, OCIAD2, SFRP4, KCNJ4, OCM, TF, DOP1B, LYPD5, CFAP276, ADIPOR1, PLA2G2C, SORBS3, ACP4, ISL1, FKBPL, BNC1,
AMOT, XKRX, MAEL, CHRFAM7A, C22orf15, TMPRSS7, YEATS2, ZNF225, CXCR5, RTBDN, SLC6A17, SLC52A1, EVI2A, AOX1, VIRMA, SAMD3, NUDT7, SMG7, RPL37, ZNF581, ZNF248, KCNG2, CORO1C, CIRBP, JUP,
PSME3IP1, CDV3, RFESD, SLC10A3, MCL1, NDUFAF8, PCDHGC3, SH2D4B, GIT2, IMP4, PTTG1, ADM, RPL28, ST8SIA4, SLC25A37, GOLGA7, TMCC2, ADAMTS4, ZNF497, TRUB1, C15orf61, RSL24D1, CTSK, RTP1, UNC13D,
STAP2, RNMT
